Voriconazole_SNU-423
Homo sapiens, Harmonizome dataset Tahoe Therapeutics Tahoe 100M Perturbation Atlas

Voriconazole perturbation in SNU-423 cell line (Tahoe Therapeutics)

Set type: drug perturbation
Association: gene-drug perturbation associations by differential expression of gene following drug perturbation
Measurement: gene expression by RNA-seq

Increased expression (100):
FN1, SOD2, AKAP12, IGFBP3, COL6A3, CD44, PDE10A, IQCJ-SCHIP1, NDRG1, FNDC3B, VCAN, FRMD4A, FTH1, EEF2, TRIO, LDHA, VEGFA, KCNMA1, MYH9, GBE1, HIVEP2, GRIN2A, HDAC9, PLOD2, DST,
ABCA1, NAV2, MAGI2, SPARC, SPTBN1, ATXN1, AGAP1, MYOF, HMGA2, MACF1, FNIP1, ZMIZ1, CADM1, FLNB, TNS3, APLP2, ERRFI1, MSN, IGFN1, ENO1, VIM, SMAD3, HSP90AB1, MMP12, ASPH,
SDK1, SFTPA2, ARRDC3, BNIP3, PHLDA1, TANC2, ETS1, CDK19, LOXL2, LRRFIP1, P4HA1, RBMS3, CDH13, SERPINE1, P4HB, ZFP36L1, BACE2, HLA-A, ZHX2, EPAS1, COL5A1, ARFGEF3, PPARD, B2M, RND3,
AFF3, RAB7A, EGFR, STC1, STC2, FMNL2, CITED2, MBNL2, IMMP2L, SEPTIN9, IRAK2, PCBP3, COL1A2, ADAM12, AFF4, DIAPH2, COL8A1, CALR, HUWE1, CDCP1, FRMPD4, LOX, TIMP2, GOLGB1, FAM219A

Decreased expression (100):
TPT1 IER3 RPS6 GAPDH BICC1 RPS24 TMSB10 PTMA RPL23 AHNAK HSPA5 KDM3A NT5C2 RPL19 RPLP2 RPLP1 MARCKS OGA RPLP0 RPS8 DEK TUBB WSB1 RPL12 RPL36
RPL37A HLA-B RPL36A FTL WTAP TMSB4X ARL6IP1 ANXA2 RPS21 GNAS RAD21 RPL34 RICTOR RPL31 RPL35A RPL32 PNISR SRGN KLF6 PABPC1 HMGB2 RPL26 RPL9 TMEM123 FUS
ANLN STAT1 TMEM263 ACSL4 NUCKS1 NCOA7 TFG PARP14 H1-0 MT2A XAF1 ATP5F1E H3-3B DDX5 NFE2L2 RPL11 SEMA3A FAM162A GLIPR1 RPS15 LGALS1 KIF4A RPL35 TENT2 SLC25A5
G2E3 HIF1A SLC25A36 PSMA7 RPL14 RPL38 ST13 ERO1A PSME2 ROS1 RPS5 KHDRBS1 ZNFX1 ACTG1 RPS4X CD70 RPL6 FXR1 P4HA2 RPS19 RPS25 RBM39 CALM2 CALM1 ANKRD1
